Rna-Seq Cultured Mouse Podocytes GSE64080 1
Mus musculus, Enrichr library RNAseq Automatic GEO Signatures Mouse

Study: GSE64080
Set type: genes differentially expressed between conditions of a GEO RNA-seq study

Up-regulated or higher (250):
Slc29a4, AC125178.3, Gm5053, Zscan4d, Gm7627, Gm4513, Obox4-ps14, Tcstv2b, Tdpoz5, Zscan4f, Spopfm3, Obox4-ps27, Gm5989, Alyreffm15, Tnfrsf22, C1qtnf6, Spc25, Obox4-ps19, Obox4-ps16, Eif1ad19, Cwc22rt1, Gm5435, Pramel46, Usp17ld, Arrb1,
Apol7e, Eif4a3l2, Map3k7cl, Pcdh8, Evpl, Eif1ad15, Gm7957, Scn3b, Pmp22, Spon2, Hba-a1, Bbc3, Agpat5, Gm13106, Obox4-ps33, Usp17la, AF067063, Tdpoz9, Slc25a20, Dcdc2c, Ckap2, Gm8038, Ly6f, Chfr, Sp110-ps1,
Obox4-ps20, Cdc5lrt6, Krtap3-2, Eif1ad6, Gm4617, Trp53i11, Pramel36, Top1, Gm8113, Ahr, Mex3a, Gm28645, Myo1e, Tmem38a, Tmem72, Alyreffm16, Gm5117, Cwc22rt6, Epb41l2, Msantd5f3, Brwd3, Gm5852, Gm6902, Gm5541, Gm16478,
Cwc22rt4, Obox4-ps28, Tcstv6a, Synpo2l, Gm42662, Zfp352, Gm12183, Cd248, Obox3-ps5, Gm11543, Spopfm1, AU015228, BC080695, BC147527, Gm6468, Gm15280, Chit1, Obox3-ps2, Duxf3, Dux, Pramel52-ps, Zfp185, Gm5890, Tdpoz7, Gm9121,
Eif4a3l1, Slc2a1, BC061212, Colgalt2, Eif1ad13, Gm10476, Gm4810, 2610008E11Rik, Lrrc37a, Deptor, Atxn7l3b, Arhgap8, Lipa, Cdc5lrt5, Itga7, Pmaip1, Gm4526, Pramel21, Dhcr24, BC080696, Tdpoz3, Bcam, Alyreffm17, Usp17lc, Pramel40,
Gm10288, Cenpt, Gm21542, Notch3, Prkcq, Spopfm2, Septin4, Tcstv1a, Pramel24, Marcksl1, Alyreffm4, Ctsq, GM10800, Dhtkd1, Gm6189, Gm16332, Tcstv6b, Cdc5lrt9, Ctxn1, Pramel43, Tcstv5a, AF067061, Zscan4a, Eif1ad16, Eif1ad7,
Gm13498, Ush1c, Ogn, Gm9343, Krt4, Gm4567, Idh1, Pramel19, Cwc22rt7, Pramel50, Eif1ad4, Fbln1, Gm6348, Lmx1a, Ubtfl1, Alyreffm5, Gm10668, Gm9519, Fgfr3, Sbk1, Gm11546, Pramel31, Kdm4dl, GM21293, Robo1,
Cwc22rt5, Usp17le, Tdpoz1, Pramel11, F5, Tmem132c, Tcstv3, Pramel44, Acox3, Tdpoz8, Gm5939, Mcam, Alyreffm13, GM11237, Tmem92, Alyreffm3, GM10718, Zscan4b, Gm12626, Uggt1, Pgcka1, Scd3, Psg16, Gm13548, Pramel17,
Cst9, Gm21033, Gm9113, Rps13-ps2, Gm5542, Gm21035, Usp17lb, Pramel18, Gm4971, Scn1b, Ets1, C87499, Obox4-ps21, Tcstv1b, Zscan4c, Gm6176, F11r, Rpl7a-ps7, Gm7647, AC123873.1, Rhpn2, GM11236, Pramel16, Lrp1, Msantd5f6,
Col8a1, Tcstv2c, Tdpoz4, H2-M10.4, Gm17895, Gm18856, Alyreffm14, Cwc22rt2, RP24-351P7.8, Abcb5, Zfp57, Alyreffm2, Sack1d, Aldh1l1, Eif4ebp2, Gm13040, Zfp353-ps, Gm8706, Obox2, GM10801, Eif1ad10, Eif1ad8, Ret, Eif1ad3, Gm4565

Down-regulated or lower (250):
Derl2 Ptcd1 Cmpk1 Cdc37l1 Tmem63a Afg1l Gpr137b Cdkn1a Fbxw2 Parvb Atrn Acsl5 Skap2 Lgals3 Plekha3 Entpd4b Tor1b Slc41a2 Smim14 Mob1a Chpf2 Stom Irf1 Cfl2 Zbp1
Mink1 Ormdl3 Sema7a Ppt1 Tnks2 Ccn5 Ctla2a Arhgef18 Slain2 Il6st Cd44 Frmpd1 Mospd2 Rab22a Asah2 Wsb2 Cmtm4 Tmem64 Srxn1 Rab33b Siglecg Phactr1 Med14 Hif1an Irak2
Lratd2 Trim3 D030056L22Rik Arl6ip5 Erap1 Hhip M6pr Inhbb Ahnak H2-T23 Spp1 Clcn7 Capg Tgoln1 Ago1 Praf2 Ldlrap1 Adipor1 Prnp Trappc2 Dync1li2 Nrp2 Ccbe1 Atg2a Alkal1
Galnt17 Psmb10 Cyp4a12b Spop Lman2 Fmn1 Dpp3 Chmp4c Layn Usp54 Mt1 F3 Tmem127 Col12a1 Ankrd13c Sgk1 Rras2 Slc22a23 Dennd10 Usp46 Fbxl5 Osbpl5 Itpripl2 Purb Ccnd1
Pvr Serinc1 Rhbdd1 Pfkp Rufy2 Ostm1 Serpine1 Itpr3 Clptm1l Furin Ubap1 Acox2 Romo1 Tbc1d8b Cc2d1a Slc25a44 Tnfrsf23 Lrp2 Cnot12 Fgfr1 Anxa8 Enpp5 Ipo7 Marchf8 Elk3
Osgin1 Ezh1 Zbtb7a Gdf15 Fyco1 AIM1 Lxn Nagk Ldlr Mt2 Cast Habp4 Nhlrc3 Cyp4a12a Jpt1 Syde1 Prkx Ssh3 Ubr1 Mfn2 St6galnac6 Snx8 Aktip Irgm1 Nfic
Mapre3 Tmem123 Fat4 Insyn1 Mtln Ehd2 Heg1 Lipg Rps6ka4 Ampd3 Ptpn22 Steep1 Bpgm Zfyve9 Slc12a7 Fktn Ogfod1 Syap1 Mfap3l Tmem168 Sfmbt1 Tbc1d2 Sh3bp5 Tbc1d20 Rundc1
Mtf1 Znfx1 Tsr1 Pxk Neu1 Lrrc8c Ficd Fhip2b Camk2n1 Itgav Ttc39b Gbp9 Wnt7a Csgalnact2 Clcc1 Klhl2 Itfg1 Slc19a2 Wfs1 Agps Tspo Twf1 Gdf11 Csf1 Tnfaip1
Ankrd52 Zfp781b Gvin4 Tnfsf13b Ginm1 Unc45a Pigs Pkd1 Clock Topors Pkd2 Entpd4 Gbf1 Ube2w Rcan3 Ikbkg Bhlhe40 Niban2 Ephx2 Nfib Rhoc Ptgfrn E2f1 Atg16l1 Rnh1
Fbxo25 Sqstm1 Tnfrsf12a P2rx4 Rab5b Ddhd2 Ube3c Itgb5 Prune2 Tbc1d9 Psmb8 Pla2g6 Aifm1 Hs3st1 Slc8a1 Cd274 Pmepa1 Nkiras1 Golga2 Adam9 Tgfbr2 Ext1 Tbc1d2b Ctxnd1 Pon2
